BRD-K86269644_-666_HA1E_6.0_h_10.0_um
Homo sapiens, Harmonizome dataset LINCS L1000 CMAP Signatures of Differentially Expressed Genes for Small Molecules

Set type: small molecule perturbation
Association: gene-small molecule associations by differential expression of gene following small molecule perturbation
Measurement: gene expression by L1000 assay

Increased expression (74):
- PLCB1 (phospholipase C beta 1)
- VNN1 (vanin 1)
- FHL1 (four and a half LIM domains 1)
- ARMCX1 (armadillo repeat containing X-linked 1)
- CREM (cAMP responsive element modulator)
- RGCC (regulator of cell cycle)
- PPP1R3C (protein phosphatase 1 regulatory subunit 3C)
- ARL4C (ARF like GTPase 4C)
- SHB (SH2 domain containing adaptor protein B)
- CRABP2 (cellular retinoic acid binding protein 2)
- LY6H (lymphocyte antigen 6 family member H)
- HOPX (HOP homeobox)
- TMEM35A (transmembrane protein 35A)
- DIPK1A (divergent protein kinase domain 1A)
- CXCL14 (C-X-C motif chemokine ligand 14)
- ATP2A3 (ATPase sarcoplasmic/endoplasmic reticulum Ca2+ transporting 3)
- PDGFRA (platelet derived growth factor receptor alpha)
- TSPAN7 (tetraspanin 7)
- IGL (immunoglobulin lambda locus)
- CRYBG1 (crystallin beta-gamma domain containing 1)
- SST (somatostatin)
- KRT23 (keratin 23)
- CPE (carboxypeptidase E)
- SNAI2 (snail family transcriptional repressor 2)
- FABP4 (fatty acid binding protein 4)
- AGAP1 (ArfGAP with GTPase domain, ankyrin repeat and PH domain 1)
- ALDOB (aldolase, fructose-bisphosphate B)
- MMD (monocyte to macrophage differentiation associated)
- PEG10 (paternally expressed 10)
- MAN1A1 (mannosidase alpha class 1A member 1)
- CAMK2N1 (calcium/calmodulin dependent protein kinase II inhibitor 1)
- SNX10 (sorting nexin 10)
- ACKR3 (atypical chemokine receptor 3)
- CEACAM1 (CEA cell adhesion molecule 1)
- SPRY1 (sprouty RTK signaling antagonist 1)
- BEX4 (brain expressed X-linked 4)
- FGFR2 (fibroblast growth factor receptor 2)
- CD24 (CD24 molecule)
- TRIM2 (tripartite motif containing 2)
- PTN (pleiotrophin)
- FUT1 (fucosyltransferase 1 (H blood group))
- TTYH1 (tweety family member 1)
- CAV1 (caveolin 1)
- MYBL1 (MYB proto-oncogene like 1)
- AKR1C3 (aldo-keto reductase family 1 member C3)
- CA2 (carbonic anhydrase 2)
- ENC1 (ectodermal-neural cortex 1)
- ACTG2 (actin gamma 2, smooth muscle)
- NRCAM (neuronal cell adhesion molecule)
- FCGR2B (Fc gamma receptor IIb)
- RHOB (ras homolog family member B)
- SOCS2 (suppressor of cytokine signaling 2)
- RNF167 (ring finger protein 167)
- HOXB2 (homeobox B2)
- EGLN3 (egl-9 family hypoxia inducible factor 3)
- SGPP1 (sphingosine-1-phosphate phosphatase 1)
- EVI2A (ecotropic viral integration site 2A)
- AREG (amphiregulin)
- ARG2 (arginase 2)
- NT5E (5'-nucleotidase ecto)
- TPD52 (tumor protein D52)
- 1060P11.3
- PCK1 (phosphoenolpyruvate carboxykinase 1)
- STX1A (syntaxin 1A)
- SLC27A6 (solute carrier family 27 member 6)
- NPTX2 (neuronal pentraxin 2)
- H1-2 (H1.2 linker histone, cluster member)
- GNLY (granulysin)
- LGALS4 (galectin 4)
- SEL1L3 (SEL1L family member 3)
- AHR (aryl hydrocarbon receptor)
- IGFBP5 (insulin like growth factor binding protein 5)
- F2RL1 (F2R like trypsin receptor 1)
- SDC1 (syndecan 1)

Decreased expression (22):
- BCL7B (BAF chromatin remodeling complex subunit BCL7B)
- ERBB2 (erb-b2 receptor tyrosine kinase 2)
- TENT5A (terminal nucleotidyltransferase 5A)
- MSRB2 (methionine sulfoxide reductase B2)
- KANK2 (KN motif and ankyrin repeat domains 2)
- HOXC6 (homeobox C6)
- MAPKAPK3 (MAPK activated protein kinase 3)
- LTBP3 (latent transforming growth factor beta binding protein 3)
- FPGS (folylpolyglutamate synthase)
- MOK (MOK protein kinase)
- NME4 (NME/NM23 nucleoside diphosphate kinase 4)
- SLCO1B3 (solute carrier organic anion transporter family member 1B3)
- IL6ST (interleukin 6 cytokine family signal transducer)
- TCN1 (transcobalamin 1)
- PIP (prolactin induced protein)
- RAD51C (RAD51 paralog C)
- SLC27A2 (solute carrier family 27 member 2)
- MED1 (mediator complex subunit 1)
- CDH2 (cadherin 2)
- NUP98 (nucleoporin 98 and 96 precursor)
- TESC (tescalcin)
- SORBS3 (sorbin and SH3 domain containing 3)
